Set: Individual Fingers Dna-Binding Ikaros GSE33693 1
Species: Mus musculus
Database: Enrichr library RNAseq Automatic GEO Signatures Mouse
Study: GSE33693
Set type: genes differentially expressed between conditions of a GEO RNA-seq study

Up-regulated or higher (250):
Fkbp11, Cntd1, Dennd2b, Acadsb, Sumf1, Fzd5, Epha5, Pdia5, Fbxo16, Mtcl2, Adgrf5, Selenok-ps8, Pbx3, Fads3, Decr2, Tcf7l1, Echdc2, Bbs1, App, Gba1, Cryl1, Amigo1, Peli2, Fkbp1b, Farp1,
Actn1, Dusp15, Parp12, Poglut3, Cyp46a1, Rab39b, Aco1, Gch1, Apba1, Zfp30, B230217C12Rik, Ttll9, Lrrc36, Mtss2, Vash2, Ccdc120, Cdc42bpb, Dlg2, Phldb1, Ophn1, Rgs16, Fam43a, F11r, Npl, Rnf122,
Agpat3, Adamtsl2, Ncf1, Rrbp1, Ryk, Tef, Entrep2, Trappc2l, Tlr4, Slc38a7, Adss1, Hoxb3, Neu1, Ehbp1, Nxpe4, Ube2l6, Zfp467, Prpf40b, Serpinb6b, Slc35e4, Flna, Prickle3, Tmem144, Cr2, Tmtc1,
Asph, Vcl, Prokr1, Myo5a, Tnip2, Arg1, Lrfn1, Rag1, Myoz1, Syde2, Il18, Fcrl1, Slc15a3, Cdr2l, Phka1, Zfp111, Nphp1, Tsku, Dynlt2b, Zfp174, Arhgef12, Cd248, Ppfibp1, I830077J02Rik, Iqgap2,
Cyp4f16, Nicn1, Fhip1a, Pfkm, Il9r, Fzd7, Tbc1d30, Arhgap39, Spred1, Sowahc, Rxra, Angptl2, Cpd, Bmpr2, S1pr3, Tbx3, Hip1, Acss2, Arhgap29, Creb3l2, Pcdhgc5, Ccnd1, Emp1, Fmnl3, Chrdl1,
Itgal, Parp8, Adgrf1, Trim3, Eef1akmt1, Epm2a, Tax1bp3, Lrguk, Sulf2, Zdhhc1, P3h1, Prkcd, Kif3a, Scpep1, Vipr1, Slc22a15, Cd180, Wdfy3, Plxnd1, Tle5, Aplp2, Wdr19, St3gal1, Clcf1, Hipk2,
Skap1, Stac2, Ttc28, Gnb5, Klf8, Gca, Pcyt1b, Ctnnd1, Pianp, Serpinf1, Dgkh, Arl6, Rab11fip3, Pdzd4, C1ra, Plekha8, Dclk2, Ift88, Mfsd1, Fzd3, Aldh2, Rhobtb3, Ankrd50, Atxn1, Bnc1,
Tmem176b, Sh3bgrl2, Tacc2, Myh10, Ccdc126, Laptm4b, Foxj2, Itgb1, Zfp516, Mettl27, Adgrl1, Cd53, Nsg2, Nupr1, Aldh1l1, Lysmd2, Hfe, Ifih1, Cln3, Gli3, Antxr2, Rap1gap2, Ppard, Adam19, Sema5a,
Bbs7, Apbb2, Col6a6, St6galnac5, Ttc8, Zfp108, Aldh5a1, Tbkbp1, Jazf1, Asb2, Tyro3, Tmem176a, Zfp318, Emb, Plxnb2, Lrig3, Inf2, Rasa4, Pla2g4a, Dnajb5, Ccdc90b, Dennd1a, Klhl7, Rab3b, Washc2,
Ap3s1-ps2, Plpp3, Tcaf1, Klhl8, Nhsl3, Stc1, Itga5, Ift81, Ptgs1, Tcf7, Ap5z1, Mapk11, Notch2, Mpzl1, Csnk1e, Ift122, Slc22a17, Olfm1, Card9, St3gal5, Sash1, Slc27a2, Sh3pxd2a, Trib2, Nagpa

Down-regulated or lower (250):
Hopx, Aff3, Pop1, Dnajc6, Ikzf3, Clec4f, Ndc1, Prkd3, BC035044, Ly6d, Hspb8, Pag1, Zfp992, Sbk1, Sufu, Gm5646, Chchd3, Fam53b, Mageh1, Cd24a, Ddx6, Treml2, Usp12, Lrrc42, Lck,
Clint1, Camk2b, Zfp54, Gimap7, Col6a5, Ppp6r1, Got1l1, Cep15, Plekha2, Pde8a, Ublcp1, Cnot2, Dck, Gm15682, Zfp967, Cbx3-ps7, Zfp993, Micu2, Sh2d2a, Zfp969, Tmem59l, Arhgef6, Pcdh11x, F2rl3, B3gnt7,
Usp51, Lgals9, Mctp2, Acot7, Ffar2, Pde3b, Ccdc117, Acsl1, Galnt12, Myo15b, Hadh, Gm11451, Slc43a1, Sox6, Dpf3, Gm7334, Tapt1, Epg5, Pir, Crlf1, Otub2, H2-T11-ps, Pinlyp, Ifi47, Dtd1,
Crip1, Gm7180, Cep85, Ostf1, Adarb2, Dnah8, Atp11b, Ssbp3, Gm12250, Bmal1, Hnf1b, Septin6, Rtn4ip1, Rab43, Ddias, Adgrl3, Gm10254, Klhl26, Tmprss3, Cpm, Wdr75, Ryr2, Rangrf, Sult1d1, Chst3,
Fhod3, Ifitm7, Slc35f2, Lig4, Slc39a4, Caln1, Tmem69, Apobec3, Ros1, Pdcl, Vill, Rps6ka6, Maml3, Ada, Hip1r, Abhd17b, Rem2, Il33, Smarca4, Slc16a1, Rnf125, Prps2, BC064078, Pde9a, Prkab1,
Tmem121, Sox8, Gm5315, Slc47a1, Ap1ar, Sigirr, Pou2af1, Frg1, Stxbp5, Arhgef33, Cd93, Epcam, Hmga1, Marveld2, Apol10b, Cmah, Fryl, Camk2d, Lcp2, Gm21156, Nopchap1, Me3, Ramp3, Ift43, Ubxn2a,
Sytl3, Entpd5, Tmprss4, Ccm2, Sox13, Arpp21, Cxcr5, Add3, Edaradd, Plekhf2, Zfp7, 6430571L13Rik, Nmrk1, Ebpl, Chd9, Iqcg, Clgn, Zfp783, Mtmr12, Psme1, Zfp507, Rsph1, Gm13241, Fcrl6, Fbxo22,
Zfp991, Inpp1, Zfp961, Ptgdr, Cecr2, Zdhhc25, Zfp989, Tefm, Vps13a, RP24-560O24.2, Grb7, Btla, Atp1b3, Il5ra, Fcho1, Samd10, Ubash3a, Limd1, Mrs2, Pafah1b3, Xk, Gm11847, Gins2, Igkv3-2, Esrrb,
B3galt5, Mbnl1, Tspan13, Igtp, Stpg2, Akr1c13, Sytl2, Trgv4, Dgka, Polr3b, Dynlt1b, Stk24, Gm15951, Them6, Hp1bp3, Gm14930, Rxfp1, E2f8, Rai1, Xrcc6, Ggact, Esr1, Slc2a3, Septin1, Gpd1l,
Gpld1, Nsmaf, Nol8, Slc6a13, Gm4482, BC049352, Acy3, Cyfip2, Lax1, Slc5a11, Pmel, Ptch2, AA413626, Gm6829, Hacd2, Aldh1a7, Rab27a, F8, Bid, Slain1, Stk26, Foxf2, Lratd2, C1galt1, Gm6445
